Genes Changed In OPCs Of zQ175DN Vs WT PMID32681824
Mus musculus, Enrichr library HDSigDB Mouse 2021

Study: PMID:32681824
Set type: gene signatures collected for Huntington's disease research
Resource: https://www.hdinhd.org/

Genes (112):
- Abhd2 (abhydrolase domain containing 2)
- Alcam (activated leukocyte cell adhesion molecule)
- Amph (amphiphysin)
- Ank3 (ankyrin 3, epithelial)
- Apoe (apolipoprotein E)
- Arglu1 (arginine and glutamate rich 1)
- Arid1b (AT-rich interaction domain 1B)
- Asap1 (ArfGAP with SH3 domain, ankyrin repeat and PH domain1)
- Auts2 (autism susceptibility candidate 2)
- Bcan (brevican)
- Brinp3 (bone morphogenetic protein/retinoic acid inducible neural specific 3)
- Cacna1c (calcium channel, voltage-dependent, L type, alpha 1C subunit)
- Caln1 (calneuron 1)
- Cdh20 (cadherin 20)
- Ckb (creatine kinase, brain)
- Cntnap2 (contactin associated protein-like 2)
- Csmd2 (CUB and Sushi multiple domains 2)
- Cspg5 (chondroitin sulfate proteoglycan 5)
- Cst3 (cystatin C)
- Dab1 (disabled 1)
- Dennd1a (DENN domain containing 1A)
- Dnm3 (dynamin 3)
- Epha5 (Eph receptor A5)
- Epha6 (Eph receptor A6)
- Erbb4 (erb-b2 receptor tyrosine kinase 4)
- Erc2 (ELKS/RAB6-interacting/CAST family member 2)
- Fchsd2 (FCH and double SH3 domains 2)
- Frmd5 (FERM domain containing 5)
- Frmpd4 (FERM and PDZ domain containing 4)
- Gabrb3 (GABRB3, gamma-aminobutyric acid type A receptor subunit beta 3)
- Galntl6 (UDP-N-acetyl-alpha-D-galactosamine:polypeptide N-acetylgalactosaminyltransferase-like 6)
- Grik1 (glutamate receptor, ionotropic, kainate 1)
- Grik2 (glutamate receptor, ionotropic, kainate 2 (beta 2))
- Grin2b (glutamate receptor, ionotropic, NMDA2B (epsilon 2))
- Grin3a (glutamate receptor ionotropic, NMDA3A)
- Grip1 (glutamate receptor interacting protein 1)
- Grm7 (glutamate receptor, metabotropic 7)
- Hip1 (huntingtin interacting protein 1)
- Hs6st3 (heparan sulfate 6-O-sulfotransferase 3)
- Kcnd3 (potassium voltage-gated channel, Shal-related family, member 3)
- Kcnip4 (Kv channel interacting protein 4)
- Kcnk10 (potassium channel, subfamily K, member 10)
- Kcnq5 (potassium voltage-gated channel, subfamily Q, member 5)
- Kif5b (kinesin family member 5B)
- Kirrel3 (kirre like nephrin family adhesion molecule 3)
- Lingo2 (leucine rich repeat and Ig domain containing 2)
- Lrp1 (low density lipoprotein receptor-related protein 1)
- Lrrc4c (leucine rich repeat containing 4C)
- Lrrtm4 (leucine rich repeat transmembrane neuronal 4)
- Luzp2 (leucine zipper protein 2)
- Mbp (myelin basic protein)
- Mdga2 (MAM domain containing glycosylphosphatidylinositol anchor 2)
- Meis2 (Meis homeobox 2)
- Mertk (MER proto-oncogene tyrosine kinase)
- Mgat5b (mannoside acetylglucosaminyltransferase 5, isoenzyme B)
- Mmp16 (matrix metallopeptidase 16)
- Mpped2 (metallophosphoesterase domain containing 2)
- mt-Atp6 (ATP synthase 6, mitochondrial)
- mt-Co2 (cytochrome c oxidase II, mitochondrial)
- Mycbp2 (MYC binding protein 2, E3 ubiquitin protein ligase)
- Myt1l (myelin transcription factor 1-like)
- Nav2 (neuron navigator 2)
- Ncam2 (neural cell adhesion molecule 2)
- Neto1 (neuropilin (NRP) and tolloid (TLL)-like 1)
- Nfia (nuclear factor I/A)
- Nkain2 (Na+/K+ transporting ATPase interacting 2)
- Nnat (neuronatin)
- Nrcam (neuronal cell adhesion molecule)
- Nrg1 (neuregulin 1)
- Nrxn1 (neurexin I)
- Ntm (neurotrimin)
- Ntrk2 (neurotrophic tyrosine kinase, receptor, type 2)
- Nxph1 (neurexophilin 1)
- Pcdh11x (protocadherin 11 X-linked)
- Pcdh15 (protocadherin 15)
- Penk (preproenkephalin)
- Phactr1 (phosphatase and actin regulator 1)
- Phip (pleckstrin homology domain interacting protein)
- Phka1 (phosphorylase kinase alpha 1)
- Pid1 (phosphotyrosine interaction domain containing 1)
- Plp1 (proteolipid protein (myelin) 1)
- Pou2f1 (POU domain, class 2, transcription factor 1)
- Prkd1 (protein kinase D1)
- Ptprd (protein tyrosine phosphatase receptor type D)
- Ptprm (protein tyrosine phosphatase receptor type M)
- Ptprz1 (protein tyrosine phosphatase receptor type Z, polypeptide 1)
- Ralyl (RALY RNA binding protein-like)
- Rap1gds1 (RAP1, GTP-GDP dissociation stimulator 1)
- Rbfox1 (RNA binding protein, fox-1 homolog (C. elegans) 1)
- Rere (arginine glutamic acid dipeptide (RE) repeats)
- Rev3l (REV3 like, DNA directed polymerase zeta catalytic subunit)
- Rgs7 (regulator of G protein signaling 7)
- Rgs7bp (regulator of G-protein signalling 7 binding protein)
- Robo1 (roundabout guidance receptor 1)
- Robo2 (roundabout guidance receptor 2)
- Ryr3 (ryanodine receptor 3)
- Sema3d (sema domain, immunoglobulin domain (Ig), short basic domain, secreted, (semaphorin) 3D)
- Sgk1 (serum/glucocorticoid regulated kinase 1)
- Slc24a2 (solute carrier family 24 (sodium/potassium/calcium exchanger), member 2)
- Slit3 (slit guidance ligand 3)
- Stag1 (STAG1 cohesin complex component)
- Syt1 (synaptotagmin I)
- Tanc1 (tetratricopeptide repeat, ankyrin repeat and coiled-coil containing 1)
- Tenm2 (teneurin transmembrane protein 2)
- Tshz2 (teashirt zinc finger family member 2)
- Ttr (transthyretin)
- Ubn2 (ubinuclein 2)
- Unc5c (unc-5 netrin receptor C)
- Usp24 (ubiquitin specific peptidase 24)
- Vcan (versican)
- Zeb2 (zinc finger E-box binding homeobox 2)
- Zswim5 (zinc finger SWIM-type containing 5)
